# paroxetine-3904

Organism: Homo sapiens
Source: Harmonizome dataset CMAP Signatures of Differentially Expressed Genes for Small Molecules
Set type: small molecule perturbation
Association: gene-small molecule associations by differential expression of gene following small molecule perturbation
Measurement: gene expression by microarray

Increased expression (100):
ADM2, AIRE, ALPK1, AMPD3, APOL6, ARHGEF6, ARVCF, BGN, BMP5, BORCS6, BRINP2, C10orf95, CAMKK2, CASP2, CCDC57, CD53, CDK3, CRAT, CREBBP, CRYM, CTF1, CTSE, DCBLD2, DPF1, DRD2,
EDNRB, EGR1, ERO1B, EXOSC1, EZR, FAM182B, FCMR, FGF6, FLT3LG, FRMD8, GGT1, GLYR1, GPR25, GPSM3, GRIK5, HOXB9, ICAM4, ICOS, IFIT1, IFNA10, IL6, IL6ST, IMPG2, IRF5, ITGA2B,
ITGB3, IVL, KCNG1, KRT8, LCOR, LHB, LOXL3, MAGEA5P, MINDY2, MMP11, MST1, MYO1A, NABP1, NCOA2, NEFL, NNAT, NOTCH4, NOVA2, NR2F1, NUP214, OR2B6, P3H2, PDE9A, PHLDB1, PIGR,
PIP5K1A, PLAUR, POLR2J4, PPP2R3B, PRX, RORC, RUSC2, SASH3, SAYSD1, SIRT5, SLC13A2, SLC66A1, SPEG, SVEP1, TASL, TBXA2R, TESPA1, TEX15, TNFAIP2, UBR2, URB1, WAPL, ZBED4, ZC3H7B, ZZEF1

Decreased expression (96):
A4GALT, ADCY6, AGMAT, AMT, ARHGEF1, ATP7A, B3GNT3, BICDL1, BIRC7, C3, CACNA1H, CAMK1, CCNK, CHKB, CNGB3, CNR2, CORO7, CRLF1, CSF1R, DGKE, DPY19L1P1, DSCAM, EMP3, ERCC2, ETNK2,
EXD3, FAM120C, FMOD, GCNT2, GEM, GPR176, GRB7, H3C6, HIVEP3, HOXC10, HOXC4, IL12RB1, IRF6, ITM2C, JMJD4, KCNN4, KLK8, KRT13, LARP6, LIME1, LYL1, LZTS3, MAGI1, MAP3K2, MAPK10,
MAPKBP1, MBNL3, MFGE8, MMP17, NKAIN1, NPTX1, NXPE3, PARP16, PCDHB3, PDPR, PIGN, PLA2G3, PLEKHO2, PMCH, PODNL1, PPP1R9A, PPP4R3B, PRAMEF11, PRSS53, QPCT, RAB3D, RCN1, RELB, RNF170, RPAP2,
RPGRIP1L, SCARA3, SIRT4, SMARCD3, SPINK5, SPRY2, SRPX, STAB2, SYNC, TBC1D2, TGFBR3, TH, THNSL2, TSC22D4, UNC93B1, USP6NL, WNT16, ZNF137P, ZNF34, ZNF492, ZNF623
